Set: Characterization Platelet Myocardial Infarction GSE65705 1
Species: Homo sapiens
Database: Enrichr library RNAseq Automatic GEO Signatures Human
Study: GSE65705
Set type: genes differentially expressed between conditions of a GEO RNA-seq study

Up-regulated or higher (250):
COL24A1, NIN, MTATP6P1, GLYATL1P1, CDC27, SH3BGRL, CDYL, RP3-399J4.1, MT-ATP6, H2BC17, ATXN2, THOC2, CDC42SE2, STX11, AMBP, STAM, HELZ, RANBP9, FYB1, PPP1R12A, NAPG, CREBRF, INTS6, ELK4, POC1B,
LRRFIP1, CHD2, RAP1A, LIMS1, SECISBP2L, BRD10, ARID2, BBOF1, MT-ATP8, CD84, LPP, MT-ND4, MUC5B, FGB, LRRC8B, TAB2, LCOR, HEMGN, PLXDC2, AC007906.1, ANO6, AL356053.1, FGA, MAST4, TAB3,
CD2AP, PDLIM5, MT-CO2, SLC38A2, ZNF367, RAB30, MCTP1, MT-ND2, PRRC2C, HOOK3, MTCO2P12, DAB2, CPEB4, ANKRD12, JAK1, H3C10, STRN3, MTRNR2L12, ADAM9, BRAF, NFAT5, MT-ND6, OPA1, RAB7A, KMT2C,
CCAR1, VPS37A, PTGES, ADAMTS6, RP11-1180F24.1, NEXN, DNM3, ZNF117, CCDC175, WDR26, LIMD1, CLMN, SEC24B, CNTLN, PRKACB, BRWD3, KRIT1, OR2B6, DENND4C, MT-ND1, ST8SIA6, ATP5F1E, CNST, PWWP2A, CLIP1,
UBE2E3, STX7, MT-CO1, RMND5A, ADIPOR1, KMT2E, FAM241A, XRN1, ABI1, TUBB1, PHC3, STAG1, SSBP2, PBX3, TBL1XR1, YARS1, DCUN1D1, AMD1, CCDC7, ELMO1, RP11-111H13.1, MAML3, SBSPON, GTF2A1, MBTD1,
BMP2K, ZEB2, DAPP1, ROCK2, BET1, NEMF, PSIP1, EIF4G3, DSE, TMEM60, BICRAL, ELF1, UBE2D3, PPHLN1, GABRP, MTND4P12, MTND1P23, MTCO3P12, GSK3B, FRMD4B, MBNL1, WAC, ANKRD17, SCRN3, ADD3,
H3P6, RAB27B, SIAH2, GAB1, TBC1D31, DNAL1, MT-ND3, EMSY, MT-ND5, CDKL5, MAP4K5, MICD, CSRNP3, ALB, TNPO1, USF3, PTPN12, ARHGAP32, ENKUR, TRIP12, SLC40A1, PIAS1, SEPTIN7, ROCK1, RAPGEF5,
BPTF, CLINT1, EFCAB13, HHLA1, TLK1, STAU2, RIT1, NCOA7, ASAP1, SLFN14, R3HDM1, RNF38, GLYATL1, AKAP19, H4C8, HIPK3, ZFAND1, MTCO1P12, ARHGAP21, PHF14, CCNI, SCLT1, USP34, NEIL3, MT-CYB,
VRK1, CDK12, TRIM24, ZNF792, MED13, MEF2C, CLNS1A, AFF1, THRB, TRIP11, RP11-2I17.1, RBM12, UTRN, LIN54, MBNL2, BANK1, KAT6A, TAX1BP1, RAB14, KCNA3, KIAA1328, PTBP2, PTP4A1, PCGF5, TAOK1,
IVNS1ABP, SLAIN2, KIF2A, APOB, PPP6C, LRRK1, EFCAB6, NIPBL, MTND2P28, MFSD6, ATF7IP, SLMAP, H2BC9, TPP1, CHD9, TET2, MT-CO3, USP9X, SMARCA2, SHOC2, PPM1A, CCDC18, NCOA2, MT-ND4L, IGF2BP3

Down-regulated or lower (250):
ADAM15, ASPSCR1, LSM7, RP4-583P15.14, BICDL1, BST1, IL11RA, RP11-175B9.3, IER3, TRMT1, TLR8, CARS2, RPL29, COX8A, RPS15, RPL28, RPS3AP26, NUP210, VIPR1, PLXND1, CLEC10A, TCTN3, EEF1A1P6, LPCAT1, RNF166,
MRPL21, MLST8, JDP2, TMEM35B, TMEM160, SSBP4, RPS3A, SELENOS, CCDC85B, RNASE2, DDIT4, SEC61B, SIVA1, MAN2B1, DIPK1A, ASGR1, GSTP1, NDUFAB1, ATP5PD, RPL30, NDUFB2, OSCAR, GGT1, SCAND1, HLA-DMB,
RPL27A, ST14, H1-4, RGL2, FUCA1, AGPAT2, SYNGR2, CTD-2192J16.15, FCGRT, GRAMD4, DGAT1, CPT2, PRDX4, PSMB3, ICAM1, PIGT, FES, MTLN, SIGIRR, ADCY7, WASH3P, PTPMT1, SPOCK2, BCKDHA, SOCS3,
AC018755.18, MZT2B, RPL23AP1, UNC93B1, NCLN, PMVK, CD7, H1-10, SIGLEC7, OSTC, PASK, NCR3, ADGRG5, RPS28, FASTK, RELB, PEX16, IGFLR1, SIGLEC9, SLC35B2, HSPE1, LAMTOR4, PLAUR, HBQ1, GRINA,
RELT, SMPDL3A, P2RY8, SULT1A3, WDR24, LTB4R, PGLS, RPL23, RPL22, TRBV5-1, MRPS24, GZMM, FBXO6, HOXB2, SLAMF1, IRF5, AREG, COLGALT1, CLEC4A, RPS11, MVP, SLC35A1, CLIC3, SLC31A2, S100A6,
RPL13A, NELL2, RPL35, MRPL16, PIK3IP1, HIC2, RPL37A, S1PR4, TNFSF12-TNFSF13, LILRA5, RFNG, TNFRSF14, FAM156A, RHBDF2, NDUFB10, CALR, SELPLG, CXCR3, PDCD5, JMJD7-PLA2G4B, KRTCAP2, HEXB, IER3IP1, PPIAP22, CORO7,
OPRL1, CFP, GRN, RPS3AP6, RAB43, LIME1, KIR3DL2, SLC46A2, REEP4, FBXL15, RPL7A, RPL19, NELFA, RPS21, ATP5MF, GPAT3, TOMM7, GOLGA8A, RPS3AP5, GAA, ARPC3, TSPO, TMEM120A, CTSH, BLVRB,
SLC8B1, FAU, DALRD3, CD4, PLEC, MZB1, BST2, CYBA, RPP21, LRRC25, CD1D, TMEM147, TRABD, WHR1, RPS8, RPL13, QTGAL, MPPE1, JUNB, RNASEH2C, RPL23AP42, METRNL, G0S2, LAMTOR2, TRAPPC2L,
CORO1A, NDUFA11, CLEC4D, LTB, TMEM161A, CYP1B1, SLC75A1, ATP5F1D, SPSB3, DPEP2, LILRB3, NGDN, EPHA4, SCPEP1, PGGHG, NUDT1, DUSP2, RPLP1, CD3D, AQP3, ADAM8, TMEM205, SCO2, MYDGF, POMT2,
ADPGK, FRG1, CTC-451P13.1, MED10, OSM, LMF2, D2HGDH, ATP1B3, TRBV19, UBA52, CYC1, TAPBP, SULF2, ARSA, RPL22L1, SAT2, TNFRSF25, LEMD2, B3GAT3, H3C11, THEM6, ATP5MC2, SIT1, RGS1, CFAP410
